RMND5A
Homo sapiens, CM4AI KOLF21J CRISPRi Gene Perturbation Atlas, Harmonizome

Up-regulated genes (217):
ABCC11, ABCG4, ACRBP, ACSBG2, ADAM11, ADAMTS18, ADAP1, ADGRF3, ADGRL2, ADPRHL1, ADRA1B, ADRB3, AKNA, ANKRD61, ANXA8, APOBEC4, ARL14EPL, ART4, ART5, ASB9, ASCL1, ASTN1, ATP11A, ATP13A4, ATP9B,
B3GNT3, BTC, BTLA, CALML5, CAPN8, CCDC27, CCL27, CCR10, CD177, CD19, CD248, CD5, CD96, CDH3, CEL, CELF6, CERS3, CFAP126, CFAP144, CHTF8, CIMAP1B, CISH, CLEC18B, CLEC2B, CMKLR1,
CNKSR2, COL23A1, CPA5, CREG2, CRYGB, CXCL13, CXCR6, CYP2C19, DAW1, DCN, DHH, DLL3, DNAAF8, DPP6, DUS3L, DUSP19, E2F3, ENPP3, EPHX4, EPPIN, ERAS, ETAA1, EVI2A, EXTL1, FAM181B,
FBXL17, FGF18, FIBIN, FOXL2NB, FRS3, FZD1, GABRR2, GADL1, GATC, GBX1, GCSAM, GGN, GPRASP3, GTF2A1L, H1-6, H2AC1, HKDC1, HMX3, HRG, HTR3D, IDUA, IL1A, ILRUN, INCA1, INSM1,
INSYN1, IZUMO1, JAG1, KCNA5, KCNG2, KCNJ2, KCNU1, KPNA7, KRTAP13-4, LOC124906010, LRRC71, LRRIQ4, MAGI3, MAPK11, MARCHF3, MBNL1, MED20, MESP1, MMP13, MSX1, NDUFB6, NEUROG2, NICN1, NOB1, NOTCH2NLB,
NPFF, NPY2R, NUTM2A, OMD, OOSP3, OR10AG1, PACSIN3, PCDHA13, PCDHGA6, PCDHGB5, PDC, PDE7B, PDZRN4, PERM1, PFN4, PI16, PLA2G10, PLA2G5, PLCXD1, PLVAP, PNLIPRP2, PPIG, PPP1R3G, PRDM12, PRDM13,
PROZ, PSD, PTGER1, PTX3, QRFP, RAB3A, RAD51AP2, RCHY1, REP15, RFPL3, RGS21, RHOD, RIC1, RNASE1, RNF144A, ROBO4, RSPH10B, SCLT1, SCRT1, SECISBP2L, SERPINB4, SLA2, SLC28A2, SLC3A1, SLC5A11,
SLC6A1, SLC7A3, SLC7A4, SMIM45, SPATA2, SPINT4, SPN, SSBP2, STAB1, STARD6, TAS2R30, TENT5C, TES, TFPI, TLN2, TMC2, TMC4, TMEM176A, TMEM62, TMPRSS4, TNS4, TOMM40L, TOPBP1, TOR3A, TPH2,
TTLL5, TUBB8B, UGT2A1, USP19, VSTM5, VWF, WDR93, WEE2, WNK4, WNT3A, ZC3H11D, ZDHHC11B, ZMYND8, ZNF467, ZNF468, ZNF492, ZNF670
